# Rofecoxib-775 mg/kg in Corn Oil-Rat-Kidney-1d

Organism: Rattus norvegicus
Source: Enrichr library DrugMatrix
Set type: genes differentially expressed in rat or human cells and tissues after a compound
Resource: https://ntp.niehs.nih.gov/drugmatrix/

Up-regulated or higher (324):
Baz1b, Cdk5, Slc25a45, Ccdc47, Rarres2, Sdhb, Tspan3, Tnc, Swi5, Gars1, Slc4a4, Hrg, Psmc2, Hspa8, Med1, Apoo, Smim8, Spag9, Ppargc1a, Trappc1, Arl15, Minpp1, Ndufaf8, Hmga2, Txn1,
Mrps30, Eif4e2, Rps19, Eln, Zfp36l1, Rbpms2, Mrps33, Id3, Ndufa5, Furin, Tbca, Cd74, Atp5mc2, Atp6ap2, Usp2, Ndufs7, Eif4a1, Isyna1, Sptbn1, Esd, Rbm39, Tmlhe, G0s2, Ak3, Ndufb8,
Dst, Fars2, Scnm1, Gsta3, Ssna1, Maf1, Prlr, Tst, Gk, Wdr83os, Txnip, Agrn, Dnpep, Npc2, Calm3, Nedd4, Dus1l, Vps51, Ahcy, Coa5, Bok, Tmem14c, Cyp2e1, Clybl, Hadh,
Psma4, Cnpy3, Gfm1, Sparc, Akr7a3, Zmynd8, Ppp1r1b, Serbp1, Efr3a, Vps25, Nedd4l, Epcam, Usp5, Nit2, Pxmp4, Tmem50a, Pecr, Capn15, Smc3, Mgat3, Btg2, Psmd4, Ivns1abp, Iah1, Sod1,
Trim28, Sf3b2, Lsm5, Tagln2, Slc22a2, Rps15, Ptdss1, Ephx1, Gadd45a, Plaat3, Popdc2, Ephx2, Dcxr, Pmvk, Rab11a, Sec11a, Gpx3, Acsl4, Hexa, Ggh, Tomm22, C13h1orf115, Id1, Adora3, Shmt2,
Trir, Cpq, Cdipt, C1h11orf58, Tle5, Wbp2, Smagp, Ndufb10, Rapgef5, Pcca, Taldo1, S100a1, Dnajc9, Gstp1, Ubald1, Cdc42, Fcf1, Nr1h4, Tent4b, Nat8f3, Stat3, Slain2, Mpc1, Araf, Tmem150a,
Csrp1, Atp5f1d, Oxa1l, Tpd52l2, Jun, Pabir1, Psmb7, Kifc1, Cavin3, Puf60, Snrnp27, Ethe1, Sc5d, Mecom, Ndufb5, Ankrd13c, Hspa2, Lrpap1, Rnf5, Ttc1, Dab2ip, Mrps25, Ltbp4, Atp5mc3, Gclm,
Rnf181, Snx3, Fbxo9, Col4a1, Ywhah, Eif4g2, Fhl1, Hddc3, Rraga, Nlgn2, Emc3, Guk1, Ren, Smad5, Ier2, Uqcrc2, Cib1, Sec31a, Srsf5, Bsg, Rhot1, Acaa2, Zfand6, Mif, Hacl1,
Flna, Stmn1, Ldha, Glmp, Smim7, Eif3h, Nptxr, Mcee, Gstt3, Khk, Anapc2, Lrp2, Agxt2, Mrfap1, Rpl23, Dync1i2, Mrps12, Gdi2, Plat, Slc22a7, Lypla2, Fxyd2, Tmed9, Abhd14b, Dynll1,
Pgk1, Tacr1, Taf4, Prc1, Tln1, Kti12, Plpp6, Acsl3, Papss1, St3gal6, Ammecr1l, Nid2, Dram2, Hcfc1r1, Cryab, Pck1, Pnpla2, Mrps24, Pmp22, Pum2, Clcn1, Glod5, Nfe2l2, Ppfia4, Ndufb11,
Lage3, Tprg1l, Pbld1, Cfap36, Hmgn1, Rps11, Cops9, Igfbp5, Il33, Adss2, Hand1, Odc1, Atp6v1a, Mmp2, Slc25a25, Mfn2, Scn4a, Cog4, Akr1b1, Mccc1, Vdac2, Cpt1a, Tagln, Idi1, Cela1,
Cotl1, Marchf6, Tpm4, Bkgd, Rnasek, Cisd1, Septin4, Banf1, Osgin1, Col4a5, Kgd4, Tubb5, Ptpa, Mlycd, Arf4, Sec23b, Gspt1, Kcna2, Ubr4, Hmgb2, Cd40, Tpm2, Slc7a7, Chst10, Tubb4b,
Chmp5, Cdkn2c, Fmo1, Slc29a3, Ddc, Mrps5, Gclc, Ndufa3, Arfgef1, Rhoc, Chd8, Herpud1, Baat, Clcnka, Msrb1, Apcs, Cdv3l1, Akr1a1, Mgst1, Ghdc, Usp21, Mat2b, Mrpl17, Ibsp

Down-regulated or lower (276):
Aadat, Acaa1b, Acadl, Acadm, Acadvl, Acat1, Acsm2, Acss2, Acta2, Acy1, Acyp1, Aif1, Ak2, Aldh6a1, Amfr, Anxa1, Apoe, Arl6ip5, Aspa, Aspg, Atp1b1, Atp5f1a, Atp5f1c, Atp5mf, Atp5po,
Atp6v1c1, Atp6v1h, Babam2, Bach1, Bckdhb, Bex3, Bnip3l, Bola3, Bri3, C10h5orf15, C5h1orf210, Calb1, Canx, Ccn2, Cct2, Cdc50a, Ces1c, Cfl1, Chchd3, Chpt1, Ciao2a, Cisd3, Cldnd1, Clta, Cltc,
Cmbl, Cndp1, Cox7b, Cpeb4, Cryz, Csde1, Cstb, Ctbp1, Ctsh, Cx3cl1, Cxcl12, Cxhxorf38, Cyb5a, Cycs, Defb1, Dennd4c, Dexi, Dnttip2, Dpp4, Dpp7, Dstn, Dusp11, Echdc2, Echs1, Eci3,
Eef1b2, Eef2, Egf, Ehd1, Eif5, Enpep, Ermard, Etfb, Fahd2a, Fam120a, Fbp1, Fbxo22, Fbxw5, Fibp, Fmo3, Fth1, Fyttd1, G6pc1, Gatad1, Gatm, Gbe1, Gc, Glul, Gnb1, Grhpr,
Gsr, Gsta2, Hadhb, Hao2, Hbp1, Hbs1l, Hdac6, Hdip1, Hibadh, Hmgb1, Hypk, Id2, Immt, Itgb1, Itm2c, Ivd, Jade1, Kdelr2, Pnp, Lactb2, Lamp1, Lamp2, Ldhb, Ldhd, LOC100910973,
LOC103690178, LOC302085, Ltap1, Luc7l2, Lypla1, Lyz2, Mag, Mcrip2, Mgat4b, Mpp1, Mrpl15, Mrpl28, Mrps28, Mrps7, Mtarc2, Mtch2, Napa, Ncbp1, Ndfip1, Ndrg1, Ndufb7, Ndufs2, Ndufs6, Nedd8, Nit1,
Nlrp6, Nnt, Nop10, Nptn, Nr2f6, Nxt1, Oplah, Pah, Park7, Paxx, Pccb, Pcsk7, Pdcd6ip, Perp, Pgap6, Pgrmc1, Phb2, Pitrm1, Plec, Plekhb2, Ppp2cb, Prdx2, Prodh2, Prph, Prss8,
Psat1, Psmb3, Psmb4, Psmd12, Psph, Pth2r, Pts, Rab11b, Rab11fip3, Rab5if, Rack1, Ran, Rbbp6, Rbis, Rbm8a, Retreg1, Retsat, Rin2, Rnf19a, Rpl10, Rpl12, Rpl21, Rpl29, Rpl32, Rpl35a,
Rpl39, Rps10, Rps17, Rps3a, Rps6, Rps7-ps20, Rps8, Rpsa, RT1-Da, Rtcb, Rtl8a, Ryk, Samm50, Sat2, Sccpdh, Sdf2l1, Sdhd, Selenoh, Selenop, Sephs1, Septin2, Sesn1, Slc19a1, Slc22a12, Slc25a4,
Slc2a5, Slc38a3, Slc3a1, Slc6a18, Slc6a8, Slc7a12, Slco1a1, Slco1a8, Smco4, Snapin, Snrpb, Son, Spp2, Srrm2, Sult1c2a, Tarbp2, Tceal8, Tff3, Tfrc, Tgoln2, Thada, Tm9sf2, Tmed10, Tmed2, Tmed7,
Tmem205, Tmem223, Tmem256, Tns1, Tollip, Tomm20, Tpt1, Trap1, Trappc2, Txndc12, Ube2r2, Ubqln1, Ugp2, UGT1A6, Umod, Uqcrh, Uso1, Usp3, Vkorc1, Wwc2, Xylb, Ybx1, Ybx3, Ywhae, Zfp36l2,
Zfp469
